CPC015 ASC 24H-amsacrine-10.0
Homo sapiens, Enrichr library LINCS L1000 Chem Pert

Set type: genes differentially expressed after treatment with a drug or compound
Resource: https://clue.io/

Up-regulated or higher (93):
CACNA1D, DYNC1LI1, APOE, TCERG1, DPM2, MAGOHB, DTNA, DDX28, KCNJ12, CORIN, DDX18, CARMIL1, GLYR1, A4GALT, CHMP4A, C2CD3, ADCYAP1, PLA2G2E, CST8, GYS1, FOXC2, POLE2, HNRNPH3, DDB2, NR1H2,
DDIT4, CCDC177, FKSG49, DDX4, ADAM11, CLDN7, PTK2B, EMC7, PTMA, GLUL, TBC1D9B, NOS3, PHKB, HAVCR1, KDM4B, A2M, ENC1, NKAPD1, ELAVL2, MELK, NREP, LAMB4, ARHGAP28, CNOT4, ATF1,
PRNP, NFE2L2, CFH, BIN3-IT1, CDK4, CEP83, BSPRY, TMEM59L, FAIM, GDF10, GNL3L, EHD1, MAP3K7, MRPL11, ABI3BP, HOXA11, NTRK2, ITCH, GOLGA2, ENDOU, SLC25A46, CYP2R1, AGO2, HUS1, ARL4A,
CCND1, DGCR6L, CNMD, ATXN10, UBQLN2, ABI2, NRL, SMC1A, CETN1, EYA1, AQP1, IPPK, STIMATE, FAM163A, GYPA, DBI, DTL, CAPG

Down-regulated or lower (139):
ACO2, ACTB, ADI1, ADRA2A, ADRB3, ALDH18A1, AMH, AMIGO2, AMZ2, ANKRD12, ANKRD2, AP3S2, APOBEC3A, APRT, ARHGAP33, ARHGAP35, ASGR2, ATP5MJ, ATP6V1D, ATP8B2, ATXN2, B4GALT7, BAD, BBS10, BFAR,
BHLHE40, BOP1, BUB1, C1QBP, C2CD2, CALM3, CAPN10, CAPNS1, CAPRIN1, CBFA2T2, CCDC25, CD7, CD81, CDC14B, CDKL3, CDKL5, CES3, CHD7, CLN3, CNOT3, COA1, CPNE6, CR2, CYLD, CYP1A1,
CYP2W1, DAXX, DEGS1, DENND2D, DENR, DNAH9, DPYD, DUSP3, DYNC1LI2, EFCAB14, EIF5B, ELAVL1, EPS8, ERG28, FGF18, GFAP, GFI1B, GHR, GJB5, GLP2R, GPX1, GRID2, GRIN1, GRK3, H1-10,
H4C4, HBB, HGF, HOXA6, HPCAL4, HSPB1, ICAM3, IFNA2, IFT81, IGFBP1, IL22RA1, ITGB3, KAT7, KHDRBS3, KIFBP, LAMA3, LIMCH1, LSR, MFSD1, MRPL24, MYL9, NALF2, NAV2, NEU2, NHLRC2,
NPAS1, NPBWR2, NR2F6, NRSN2, NRTN, NRXN1, NTRK2, OSBPL7, OXCT1, P2RY14, P2RY2, PAK4, PMPCA, PMS2P3, PNLIPRP2, PRKACA, PRKAR1B, PRY, PSTPIP1, PTBP2, RAB27A, RADX, RARB, RBCK1, RPA1,
RREB1, RRP8, SNCA, SOX11, SQSTM1, ST3GAL6, STAT5B, TBL1Y, THAP11, TIMM17B, TIMM8A, TRIM13, UTP14A, ZC2HC1C
